TH-302
Homo sapiens, Enrichr library LINCS L1000 Chem Pert Consensus Sigs

Set type: genes differentially expressed after treatment with a drug or compound
Resource: https://maayanlab.cloud/sigcom-lincs/#/Download

Up-regulated or higher (248):
ABCA6, ABHD2, ABHD3, ABLIM1, ACOT9, ACSL5, ADI1, ADRB2, AHCYL2, AHNAK, AKR1C3, ALDH18A1, ALDH1A1, ALDH2, AMDHD2, ANXA5, APOC2, AQP1, ARF4, ASH2L, ASRGL1, ASXL2, ATP5MC3, AURKB, BACE2,
BCAS1, BIRC7, BMP4, BMX, CALCRL, CARMIL1, CCN2, CD40, CD59, CD93, CDK5R1, CDKN1A, CEACAM1, CEACAM7, CFAP20, CH25H, CHMP6, CHPT1, CHST15, CIAO3, CLDN10, CLDN5, CLDN8, CLU, CNN3,
COL9A3, COX6A1, CRYM, CSGALNACT1, CTSE, CTSH, CXCL14, CYBRD1, CYFIP1, CYP1B1, DACH1, DAXX, DCTN2, DDHD2, DHRS11, DLD, DNAJB1, DNMBP, DYNC1I1, DYNLL1, DYNLRB1, ECI2, EFNB2, EIF4A3, ELK3,
EMCN, FABP1, FAM111A, FAM162A, FCGBP, FGF9, FGFR3, FOXC1, FUCA1, GADD45B, GALNT10, GAPDH, GASK1B, GIMAP4, GIMAP6, GLO1, GOLM1, GP1BB, GPX2, GSTP1, HAMP, HAT1, HIGD1A, HLA-B, HLA-DMB,
HLA-DOB, HLA-DPA1, HLA-DQA1, HLA-DRA, HLA-DRB1, HLA-F, HSPB1, HSPG2, ID1, ID3, IFT25, IFT57, IRF6, ITGA6, JAG1, JCHAIN, KCTD12, KCTD7, KDM3A, KLF4, KRT20, LGALS4, LOXL2, LRBA, LSM1,
LTF, LY75, LZTFL1, MAF, MAGED2, MARCKS, MCTP1, MDK, MECOM, MEF2C, MGP, MMP12, MMRN1, MOK, MSRA, MTCH1, MUC13, MUC2, NANS, NBL1, NEDD4L, NEFH, NEFM, NELL1, NFATC3,
NFIB, NMI, NOTCH1, NPC2, NR2F1, NR3C2, NRN1, OLA1, OLFM4, PBX3, PCCA, PCP4, PDLIM4, PHYH, PI3, PIR, PLA2G2A, PLBD1, PLCB3, PLCG1, PLCG2, PLTP, PLXND1, PMEPA1, PSMB4,
PSMB8, PTPN2, PTPRN2, PVALB, QPCT, RAB13, RAI2, RASGRP3, RHOB, RPS5, S100A2, SDC2, SERPINA3, SERPINB6, SFXN3, SIRT3, SLC17A7, SLC22A4, SLC25A14, SLC26A2, SMAD1, SMCO4, SNAP25, SNRPG, SOD1,
SORBS2, SOX9, SPATS2L, SPINK1, SPINK5, SRGN, STAG3, SULT1B1, SULT1E1, SYT1, TACSTD2, TARBP1, TARP, TBC1D4, TCF4, TCIM, TESC, TGFBR2, TINAGL1, TLR4, TM4SF1, TMC5, TMEM106C, TMEM14B, TNFRSF21,
TRAPPC3, TSPAN8, TSPAN9, TSPO, TUBB2A, TUBB4B, TXN, TXNRD2, UBE2E3, UCHL1, UPF3B, UQCRH, USP7, VAMP8, VOPP1, VSNL1, VWF, WBP1L, WSB2, WWTR1, ZBTB38, ZEB1, ZIC1

Down-regulated or lower (246):
AFG2B, ID4, MMP9, VGLL3, GNAI1, ATF3, PTP4A3, PLAAT3, PFKFB3, SLC27A2, PTN, ARPP19, RAC2, CELSR2, TIMP3, SMG7, NCOA3, TNNT1, PDGFRA, TSC22D1, MMP10, KRT19, SRC, SQLE, FBXO11,
ENPEP, POPDC3, LPAR1, CA12, ITGA4, P3H2, BCOR, ASS1, SLCO1B3, TMEM158, PPM1H, S100A12, TRIB3, OXTR, INHBE, ZDHHC13, TIMP1, MYOF, SOX11, ACTA1, GLDC, DNAJA3, MRPS2, TPM4, HBD,
PTHLH, SLC7A5, MAGEA6, CNPY3, S100A8, CDH11, RTN2, NPTX2, TPD52L1, ADCY1, SRD5A1, SHTN1, OPN3, HAVCR1, AREG, CXCL10, EREG, TENT4A, CPM, STK26, KLK5, SLC24A3, HGF, PSG5, TRIB2,
GCH1, SCGB2A1, SCG2, MYLK, PLXNB2, CAPN1, DHRS2, MYH2, IFITM3, PPP2R3A, VLDLR, TPBG, LPAR2, CXCL11, APOA1, LY6E, CAMK2N1, KIAA0930, PXDN, MYRF, FGG, SRM, PRKCQ, PPBP, ST18,
NVL, PLIN2, BEX1, EEF1A2, RAPGEF5, LEPROTL1, NLGN4X, TFPI2, FUT1, CITED2, COL4A5, CA2, LBH, RET, C7, RHOBTB3, FGB, FADS1, MID1IP1, CTH, PSTPIP2, SPP1, CST1, MBP, CADM1,
LDOC1, THBS2, COL4A6, GRAMD4, UPK1B, CLDN7, ATP2A2, RBM34, MB, PMM2, PTPN13, ASNS, VEGFA, ALCAM, RASGRP2, CRYAB, COL6A2, WASF1, GALNT14, SCGB2A2, MEIS2, SLCO3A1, TIMM9, SLC19A2, SPON2,
FHL1, GSPT2, GSDME, TLE5, DEPTOR, PTPN3, RFTN1, KANK1, SERPING1, MICAL3, E2F2, PPP1R1A, ITPRID2, DTX4, RIPK2, SCGB1D2, FASN, SSBP2, KDM5D, MN1, PEX11A, WWC1, KRT7, LSP1, LMCD1,
RGS16, CHAC1, TFAP2C, CD81, AEBP1, EXT1, NETO2, WNT5A, SERPINB2, TNC, ADH1B, RAD23A, NR1H2, SCEL, ESRP1, CALML5, S100A14, NIT1, GNLY, MAP9, TSPAN13, MOCOS, WT1, GTPBP2, IFITM1,
GSTT1, GALNT6, XAF1, MAGEA3, SLC3A1, IL7R, SLC27A6, ANKRD11, YIPF3, GAL, SLC39A8, DFFB, AMIGO2, ADGRL2, HMGN3, MTRR, VPREB1, ZYX, EIF1AY, CDH6, CLEC11A, LIF, AMMECR1, KRT8, LRP12,
GDF11, EIF2S3, CENPE, RBPMS, GNA15, SUPV3L1, KLF13, PLCXD1, NPY1R, HSPB8, MAGEA12, ATP13A3, CASP2, IKZF1, RRAD, LGALS3BP, DIP2C, PITX1, NID2, ADAMTS1, IRF9
